NFE2L2 KO MOUSE GSE867 CREEDSID GENE 726 UP
Mus musculus (genes given as human orthologs), ChEA3 benchmark signatures

Content: genes that go up after a single transcription factor is knocked out, knocked down or overexpressed (GEO study)

Genes (309):
RPLP1, CSAD, YBX1, HK1, ACOX1, POMP, VKORC1, ITIH2, EIF1, RBP1, CYP17A1, NDUFB11, NDUFA9, PCBP2, TMEM97, DBP, NDUFB9, RPL28, ECHS1, DVL1, AADAC, ACSL1, ECI1, LPIN2, RPS7,
DHRS1, HADHB, EEF2, FDFT1, SNAP47, PSMD4, HGD, RPS2, IGFBP2, NIT2, TPI1, ADH5, COMT, POR, APOF, GNE, RPS27A, MSRB1, KRT18, FDPS, SLC25A20, RNF149, NDUFS2, SAR1B, ATP5F1E,
HIGD2A, ITIH4, DDT, NPC1, EIF3G, SLC10A1, FGB, RGS16, CCT7, DNAJA3, PLG, PSMB6, ABCB4, PHLDA1, SERPING1, SDHC, CD302, APOC2, HSP90B1, SELENBP1, EIF4A2, CYC1, PHB2, RPL13, CTSH,
SLC27A5, APOA4, PRKCSH, ATP6V0D1, C4A, ERP44, CD74, RPL7A, TIMM23, CEBPA, ETFDH, FAH, AHSG, PSMA2, RPL10A, MORF4L1, LCAT, PDHB, PPDPF, SLC3A2, CD81, RCL1, MRPL24, ALAD, ECI2,
ZWINT, KRT8, RPL8, VPS28, ETFB, UQCRQ, DHRSX, TIMM13, APOA5, RETREG2, COPS6, GCH1, CCT8, UBXN1, FAM107B, GPS1, COPA, HSD17B11, SIRT3, TRMT1, UBB, CFI, TLCD4, PPP2R5A, SRPRA,
ETFA, CCT4, HSD17B4, PXMP2, ADK, SIGMAR1, FKBP2, HP, TEF, RPL10, HMGCS1, CHCHD10, RPS11, NDUFS3, ITIH1, SLC25A47, LRG1, SUCLG1, ANG, HADH, HSPA8, SERPINC1, GSTT2, PCBP1, CTSL,
RACK1, SLC37A4, F10, SEC14L2, RAC1, CLEC4F, HSP90AB1, RNF10, RAB9A, MANF, SARAF, HMGCL, DYNLL1, H2BC4, DSCAML1, RARRES2, HAGH, ARF1, HERPUD1, APOH, HMGCS2, RPL6, TSPO, NUCLEOLIN, PCYT2,
PHYH, SEPHS2, GABARAP, SLC25A39, ACADM, PLPP3, GAA, LIPC, BSG, ALDH3A2, AGT, ATF5, PROC, APOM, PPIB, TST, RNF167, HPN, EIF3C, NDUFS1, EIF5, TDO2, TXNDC5, AAMP, LMO7,
FGGY, SLC27A2, SDC4, PSMB3, ECH1, PRDX5, RPL19, ELOVL5, GNAI3, FADS1, RPS3, NPM1, RPL7, FDX1, SERPINF1, COL18A1, CD164, PSMB4, SNRK, PTMS, ATRAID, IGKC, NDUFA11, H6PD, EPHX2,
SLC2A2, NDUFA13, VTN, CYP8B1, GABARAPL1, PNP, HSPA5, ABCD3, INMT, UQCRC1, STBD1, SERPINF2, SDHD, RETSAT, RPL3, TMEM205, ATP5F1C, COG6, RPS5, RPL21, ATP5PO, GNMT, NDUFC1, IGFBP4, CYP1A2,
PSMD1, PCK1, CIDEB, RNASE4, PRM1, PSMD3, PON1, EEF1D, CPT1A, SAA4, RPLP0, BCKDHB, CAPNS1, AK2, CST3, PABPC1, IDI1, AQP9, SRP68, VNN1, PSMA7, RPS6, FABP2, F13B, SLC38A4,
PEMT, PSMA5, GAS5, SELENOF, NDUFA8, RPL22L1, RBP4, MT1A, PSMD6, EEF1A1, RPS19, NDUFV1, PGK1, GSTT1, RABAC1, MSMO1, RNF5, HINT1, AGXT, MTARC2, NDUFB8, NR1D1, SCARB1, CPN1, UPP2,
LDHA, DHRS4, ITIH3, MGST1, SCP2, STARD10, ELOVL2, ADH1A, PSD
